Set: CPC013 A375 6H-BRD-K69852452-10.0
Species: Homo sapiens
Database: Enrichr library LINCS L1000 Chem Pert
Set type: genes differentially expressed after treatment with a drug or compound
Resource: https://clue.io/

Up-regulated or higher (120):
- CTBP1 (C-terminal binding protein 1)
- DCLK1 (doublecortin like kinase 1)
- SLC14A2 (solute carrier family 14 member 2)
- APOE (apolipoprotein E)
- HDAC6 (histone deacetylase 6)
- CEP68 (centrosomal protein 68)
- ARHGEF15 (Rho guanine nucleotide exchange factor 15)
- TPI1 (triosephosphate isomerase 1)
- IDUA (alpha-L-iduronidase)
- ANXA4 (annexin A4)
- CCL25 (C-C motif chemokine ligand 25)
- ERG (ETS transcription factor ERG)
- PTK2B (protein tyrosine kinase 2 beta)
- CYP51A1 (cytochrome P450 family 51 subfamily A member 1)
- CDK17 (cyclin dependent kinase 17)
- APBA1 (amyloid beta precursor protein binding family A member 1)
- FAM149B1 (family with sequence similarity 149 member B1)
- SYNGR3 (synaptogyrin 3)
- PRAF2 (PRA1 domain family member 2)
- C11orf71 (chromosome 11 open reading frame 71)
- GABRA3 (gamma-aminobutyric acid type A receptor subunit alpha3)
- MIA2 (MIA SH3 domain ER export factor 2)
- APOO (apolipoprotein O)
- CA4 (carbonic anhydrase 4)
- ARID5B (AT-rich interaction domain 5B)
- RFC2 (replication factor C subunit 2)
- IL17RC (interleukin 17 receptor C)
- EIF1AX (eukaryotic translation initiation factor 1A X-linked)
- CCND1 (cyclin D1)
- AQP1 (aquaporin 1 (Colton blood group))
- HSD17B11 (hydroxysteroid 17-beta dehydrogenase 11)
- CFH (complement factor H)
- IGFBP1 (insulin like growth factor binding protein 1)
- NOTCH1 (notch receptor 1)
- CCND2 (cyclin D2)
- ASRGL1 (asparaginase and isoaspartyl peptidase 1)
- KNL1 (kinetochore scaffold 1)
- CRBN (cereblon)
- NREP (neuronal regeneration related protein)
- DLGAP2 (DLG associated protein 2)
- IL27RA (interleukin 27 receptor subunit alpha)
- ARHGAP28 (Rho GTPase activating protein 28)
- TBC1D1 (TBC1 domain family member 1)
- CALU (calumenin)
- CHD7 (chromodomain helicase DNA binding protein 7)
- IKBKB (inhibitor of nuclear factor kappa B kinase subunit beta)
- EZH2 (enhancer of zeste 2 polycomb repressive complex 2 subunit)
- TCERG1 (transcription elongation regulator 1)
- NRG1 (neuregulin 1)
- CLDN7 (claudin 7)
- TLCD3A (TLC domain containing 3A)
- PSME4 (proteasome activator subunit 4)
- PPAN (peter pan homolog)
- COL10A1 (collagen type X alpha 1 chain)
- REEP5 (receptor accessory protein 5)
- KLF3-AS1 (KLF3 antisense RNA 1)
- BSPRY (B-box and SPRY domain containing)
- APEH (acylaminoacyl-peptide hydrolase)
- ZNF586 (zinc finger protein 586)
- POLD4 (DNA polymerase delta 4, accessory subunit)
- FERRY3 (FERRY endosomal RAB5 effector complex subunit 3)
- HSP90B1 (heat shock protein 90 beta family member 1)
- NUSAP1 (nucleolar and spindle associated protein 1)
- DTNA (dystrobrevin alpha)
- KIF5C (kinesin family member 5C)
- ENSA (endosulfine alpha)
- FOXRED2 (FAD dependent oxidoreductase domain containing 2)
- CA12 (carbonic anhydrase 12)
- ERLIN1 (ER lipid raft associated 1)
- AP2S1 (adaptor related protein complex 2 subunit sigma 1)
- BCR (BCR activator of RhoGEF and GTPase)
- ADRA1A (adrenoceptor alpha 1A)
- CDC45 (cell division cycle 45)
- CLDN15 (claudin 15)
- HAVCR1 (hepatitis A virus cellular receptor 1)
- AK2 (adenylate kinase 2)
- ARHGEF3 (Rho guanine nucleotide exchange factor 3)
- DECR2 (2,4-dienoyl-CoA reductase 2)
- NR0B1 (nuclear receptor subfamily 0 group B member 1)
- HSPH1 (heat shock protein family H (Hsp110) member 1)
- NR0B2 (nuclear receptor subfamily 0 group B member 2)
- CDC40 (cell division cycle 40)
- CCR9 (C-C motif chemokine receptor 9)
- MELK (maternal embryonic leucine zipper kinase)
- ADAMTS7 (ADAM metallopeptidase with thrombospondin type 1 motif 7)
- CTF1 (cardiotrophin 1)
- CIAO3 (cytosolic iron-sulfur assembly component 3)
- CDHR1 (cadherin related family member 1)
- CALM3 (calmodulin 3)
- MNAT1 (MNAT1 component of CDK activating kinase)
- HNF4G (hepatocyte nuclear factor 4 gamma)
- CAPRIN1 (cell cycle associated protein 1)
- DICER1 (dicer 1, ribonuclease III)
- CGREF1 (cell growth regulator with EF-hand domain 1)
- AMZ2 (archaelysin family metallopeptidase 2)
- CENPI (centromere protein I)
- UBE2C (ubiquitin conjugating enzyme E2 C)
- KXD1 (KxDL motif containing 1)
- ARIH1 (ariadne RBR E3 ubiquitin protein ligase 1)
- TBXA2R (thromboxane A2 receptor)
- AASS (aminoadipate-semialdehyde synthase)
- PHGDH (phosphoglycerate dehydrogenase)
- C5 (complement C5)
- C11ORF48
- HLA-C (major histocompatibility complex, class I, C)
- LAP3 (leucine aminopeptidase 3)
- IVNS1ABP (influenza virus NS1A binding protein)
- IL16 (interleukin 16)
- LAMB4 (laminin subunit beta 4)
- CLU (clusterin)
- HTR5A (5-hydroxytryptamine receptor 5A)
- ADCYAP1 (adenylate cyclase activating polypeptide 1)
- CEACAM1 (CEA cell adhesion molecule 1)
- SYK (spleen associated tyrosine kinase)
- WASHC3 (WASH complex subunit 3)
- GOLGA2 (golgin A2)
- CLEC16A (C-type lectin domain containing 16A)
- EPOR (erythropoietin receptor)
- RITA1 (RBPJ interacting and tubulin associated 1)
- JPT2 (Jupiter microtubule associated homolog 2)

Down-regulated or lower (66):
ABHD4, ACOT7, ADO, ALDH1B1, ARHGAP26, ASMT, ATRN, B4GALT1, BFAR, BIN3, BRAP, CALM1, CD33, CDC14B, CIB2, COPB2, COPE, COPZ1, CPNE6, CTNNA1, CUL4B, DDAH1, DNAH3, DRAM1, DYRK1B,
EBP, EGFR, ETV5, FXYD6, GCAT, GOLPH3, GZMK, HRH3, HROB, HTR3A, HUS1, ITCH, JPT2, KDSR, LINC01565, NOX1, NR1H2, NRAS, NRCAM, NUP188, OXCT1, PCM1, PIGH, PLXNA1, POP4,
PSMG1, PTK2, RPN1, SIKE1, SLC38A6, SOD2, SPINK2, STAMBP, TNFRSF4, ZNF783, ZNHIT2, ZSCAN12, ZSCAN16, ZSCAN2, ZYX, ZZEF1
